Organism: Homo sapiens
Source: Harmonizome dataset Tahoe Therapeutics Tahoe 100M Perturbation Atlas
Set type: drug perturbation
Association: gene-drug perturbation associations by differential expression of gene following drug perturbation
Measurement: gene expression by RNA-seq

Increased expression (100):
- HSP90AA1 (heat shock protein 90 alpha family class A member 1)
- SLC12A2 (solute carrier family 12 member 2)
- HSP90B1 (heat shock protein 90 beta family member 1)
- HSP90AB1 (heat shock protein 90 alpha family class B member 1)
- LMO7 (LIM domain 7)
- EXT1 (exostosin glycosyltransferase 1)
- DSPP (dentin sialophosphoprotein)
- MYO1E (myosin IE)
- LGR4 (leucine rich repeat containing G protein-coupled receptor 4)
- SPTBN1 (spectrin beta, non-erythrocytic 1)
- LOC102724023 (glutamine amidotransferase class 1 domain containing 3B)
- TIPARP (TCDD inducible poly(ADP-ribose) polymerase)
- MUC13 (mucin 13, cell surface associated)
- HSPA8 (heat shock protein family A (Hsp70) member 8)
- IFIT2 (interferon induced protein with tetratricopeptide repeats 2)
- TTC3 (tetratricopeptide repeat domain 3)
- EEF1A1 (eukaryotic translation elongation factor 1 alpha 1)
- CANX (calnexin)
- LDHA (lactate dehydrogenase A)
- RPS12 (ribosomal protein S12)
- NEDD4L (NEDD4 like E3 ubiquitin protein ligase)
- ATP1B1 (ATPase Na+/K+ transporting subunit beta 1)
- MBNL1 (muscleblind like splicing regulator 1)
- PDZD8 (PDZ domain containing 8)
- NFAT5 (nuclear factor of activated T cells 5)
- EIF1 (eukaryotic translation initiation factor 1)
- CALR (calreticulin)
- FAT1 (FAT atypical cadherin 1)
- PTPRK (protein tyrosine phosphatase receptor type K)
- APP (amyloid beta precursor protein)
- CRIM1 (cysteine rich transmembrane BMP regulator 1)
- ALCAM (activated leukocyte cell adhesion molecule)
- KLF5 (KLF transcription factor 5)
- SVIL (supervillin)
- NCOA7 (nuclear receptor coactivator 7)
- PPP1R15A (protein phosphatase 1 regulatory subunit 15A)
- LOC112694756 (uncharaterized LOC112694756)
- LURAP1L (leucine rich adaptor protein 1 like)
- CEMIP2 (cell migration inducing hyaluronidase 2)
- RPLP0 (ribosomal protein lateral stalk subunit P0)
- GAREM1 (GRB2 associated regulator of MAPK1 subtype 1)
- ATP2B1 (ATPase plasma membrane Ca2+ transporting 1)
- PELI1 (pellino E3 ubiquitin protein ligase 1)
- MYO5B (myosin VB)
- B2M (beta-2-microglobulin)
- MYH9 (myosin heavy chain 9)
- ENO1 (enolase 1)
- ERRFI1 (ERBB receptor feedback inhibitor 1)
- PDLIM5 (PDZ and LIM domain 5)
- ZSWIM6 (zinc finger SWIM-type containing 6)
- AFF1 (ALF transcription elongation factor 1)
- HSPD1 (heat shock protein family D (Hsp60) member 1)
- ARHGAP42 (Rho GTPase activating protein 42)
- TPT1 (tumor protein, translationally-controlled 1)
- SPTAN1 (spectrin alpha, non-erythrocytic 1)
- TGFBR3 (transforming growth factor beta receptor 3)
- NEBL (nebulette)
- PARD3B (par-3 family cell polarity regulator beta)
- SLC5A3 (solute carrier family 5 member 3)
- DNAJA1 (DnaJ heat shock protein family (Hsp40) member A1)
- PIGR (polymeric immunoglobulin receptor)
- SLC38A2 (solute carrier family 38 member 2)
- TRPS1 (transcriptional repressor GATA binding 1)
- EIF4A2 (eukaryotic translation initiation factor 4A2)
- SOX9 (SRY-box transcription factor 9)
- BZW1 (basic leucine zipper and W2 domains 1)
- DSTN (destrin, actin depolymerizing factor)
- SQSTM1 (sequestosome 1)
- DYNC1H1 (dynein cytoplasmic 1 heavy chain 1)
- LPP (LIM domain containing preferred translocation partner in lipoma)
- SIK3 (SIK family kinase 3)
- PCSK5 (proprotein convertase subtilisin/kexin type 5)
- MED13 (mediator complex subunit 13)
- POF1B (POF1B actin binding protein)
- ANXA1 (annexin A1)
- FTL (ferritin light chain)
- AHNAK (AHNAK nucleoprotein)
- SMAD2 (SMAD family member 2)
- ETV6 (ETS variant transcription factor 6)
- SPATS2L (spermatogenesis associated serine rich 2 like)
- SYNE2 (spectrin repeat containing nuclear envelope protein 2)
- ETS2 (ETS proto-oncogene 2, transcription factor)
- PGK1 (phosphoglycerate kinase 1)
- RND3 (Rho family GTPase 3)
- ATF3 (activating transcription factor 3)
- UNC13B (unc-13 homolog B)
- NFE2L2 (NFE2 like bZIP transcription factor 2)
- TJP1 (tight junction protein 1)
- HIVEP2 (HIVEP zinc finger 2)
- USP9X (ubiquitin specific peptidase 9 X-linked)
- EPCAM (epithelial cell adhesion molecule)
- DYRK1A (dual specificity tyrosine phosphorylation regulated kinase 1A)
- NPM1 (nucleophosmin 1)
- CRY1 (cryptochrome circadian regulator 1)
- DUSP16 (dual specificity phosphatase 16)
- GULP1 (GULP PTB domain containing engulfment adaptor 1)
- ARID5B (AT-rich interaction domain 5B)
- ZC3HAV1 (zinc finger CCCH-type containing, antiviral 1)
- EPS8 (EGFR pathway substrate 8, signaling adaptor)
- PRG2 (proteoglycan 2, pro eosinophil major basic protein)

Decreased expression (100):
NPSR1, TNS4, MUC6, TMSB10, GPRC5A, ANXA2, GAPDH, FLNB, MUC5AC, RNF43, NDRG1, ACTN4, PHLDA1, SLC7A11, MDM2, CALB1, ONECUT3, GREB1L, HMGA1, ITGB4, SERPINB1, FERMT1, CD46, PKM, PRSS3,
PPARG, TNFRSF10B, ANTXR2, RREB1, BIRC6, KRT8, KLF3, MUC5B, SBF2, ESYT2, POTEF, ITGA6, BCL2L1, GPHN, SCD, RPL35A, MAML2, FBXW7, CEMIP, KDM7A, RAP1B, ABHD2, NALF1, SLCO1B3, UBA6,
S100A6, GBE1, FOSL1, PLAUR, PNISR, CD55, GOLGA4, SETD5, MUC17, LRCH1, LRRFIP1, SLC2A1, RBM25, MGAT5, MAP4, PTPN12, EPHA2, PPP2R5C, BAIAP2L1, DNAJC15, SLC35A3, SREK1, ESRP1, HSD17B12, GCC2,
TPM4, JUP, VDR, STRN3, NCOR1, PRELID2, TMEM45B, IBTK, ETNK1, PCDHB16, PTPRE, SLC20A1, ZFAND3, RPL23, EGR1, MON2, BCAT1, AVL9, THOC2, PTMA, EEPD1, CDCP1, PPP2R2A, VMP1, FUT8

Gene list: Pralsetinib_LS 180
Pralsetinib perturbation in LS 180 cell line (Tahoe Therapeutics)
